# MIM-1

Organism: Homo sapiens
Source: Harmonizome dataset LINCS L1000 CMAP Chemical Perturbation Consensus Signatures
Set type: small molecule perturbation
Association: gene-small molecule associations by differential expression of gene following small molecule perturbation
Measurement: gene expression by L1000 assay

Increased expression (3):
SNAP25, MAMLD1, TIMM17B
